Organism: Homo sapiens
Source: Harmonizome dataset LINCS L1000 CMAP Signatures of Differentially Expressed Genes for Small Molecules
Set type: small molecule perturbation
Association: gene-small molecule associations by differential expression of gene following small molecule perturbation
Measurement: gene expression by L1000 assay

Increased expression (57):
1060P11.3, ADO, ADRB2, ALOX5, BTG2, CCL2, CD86, CDKN1A, CHI3L1, CITED2, CLC, CPA3, CPE, CTSK, CXCL10, CYCS, DCN, DYRK3, FAS, FDXR, FHL2, GADD45A, GADD45B, GCH1, GEM,
GIMAP6, ICAM1, IL32, IL6, JUNB, KLF10, KLHL21, LXN, MAFB, MIR22HG, MMP12, MPO, NDRG1, NFKBIA, NR4A2, PLAU, PMAIP1, RHOB, RRAD, S100A8, S100A9, SAT1, SDC4, SESN1, SFRP4,
SLC7A7, TFRC, TOB1, TPSAB1, TPSB2, TUBB2A, ZMAT3

Decreased expression (46):
CENPF, DLGAP5, PLCB1, PRSS23, TOP2A, EPS8, AURKA, DARS1, MAP1B, PLEKHA5, PDS5A, CHEK2, MET, CSE1L, MPRIP, LBR, AGTR1, ADAM10, NETO2, PPARG, GRIA2, ERBB3, LAMC1, CDH2, CIT,
TBL1X, MGLL, RASA1, PTPN12, SLC16A3, PPP1R12A, RREB1, NRIP1, MAST2, ITGA6, PODXL, MBNL2, IGF1R, SLC7A11, XPO1, DKK1, MBNL1, CCNA2, EHBP1, PACSIN2, FOXD1

Set: BRD-A36630025_-666_A375_6.0_h_0.35_um
